Gene set: GSE229978_4_v_8_morphine_mouse
Species: Mus musculus (genes given as human orthologs)
Database: Harmonizome dataset RummaGEO Drug Perturbation Signatures
Description: h2o saline nucleus accumbens (brain) bulk normal microbiome vs abx saline nucleus accumbens (brain) bulk depleted microbiome (RummaGEO, )
Study: GSE229978
Link: https://rummageo.com/term-search?q=GSE229978
Set type: drug perturbation
Association: gene-drug perturbation associations by differential expression of gene following drug perturbation
Measurement: gene expression by RNA-seq

Increased expression (12):
- ZNF282 (zinc finger protein 282)
- SCML4 (Scm polycomb group protein like 4)
- ALKBH1 (alkB homolog 1, histone H2A dioxygenase)
- RAPGEF1 (Rap guanine nucleotide exchange factor 1)
- DDX21 (DExD-box helicase 21)
- CCNT1 (cyclin T1)
- FZD4 (frizzled class receptor 4)
- KDM6B (lysine demethylase 6B)
- RBM3 (RNA binding motif protein 3)
- HSF2 (heat shock transcription factor 2)
- USP51 (ubiquitin specific peptidase 51)
- FAM53C (family with sequence similarity 53 member C)

Decreased expression (61):
- MAG (myelin associated glycoprotein)
- RPE65 (retinoid isomerohydrolase RPE65)
- LAMTOR4 (late endosomal/lysosomal adaptor, MAPK and MTOR activator 4)
- PLP1 (proteolipid protein 1)
- PACS2 (phosphofurin acidic cluster sorting protein 2)
- CRELD1 (CRELD disulfide isomerase 1)
- C1QA (complement C1q A chain)
- DENND5A (DENN domain containing 5A)
- CLASP2 (cytoplasmic linker associated protein 2)
- CHMP5 (charged multivesicular body protein 5)
- OLFML3 (olfactomedin like 3)
- CDC42EP1 (CDC42 effector protein 1)
- FCRL2 (Fc receptor like 2)
- GPR37 (G protein-coupled receptor 37)
- EMCN (endomucin)
- PRR18 (proline rich 18)
- GNG11 (G protein subunit gamma 11)
- GHITM (growth hormone inducible transmembrane protein)
- UGP2 (UDP-glucose pyrophosphorylase 2)
- TOMM40L (translocase of outer mitochondrial membrane 40 like)
- DESI1 (desumoylating isopeptidase 1)
- TPP1 (tripeptidyl peptidase 1)
- EPHX2 (epoxide hydrolase 2)
- GJC2 (gap junction protein gamma 2)
- DNLZ (DNL-type zinc finger)
- BCS1L (BCS1 ubiquinol-cytochrome c reductase complex chaperone)
- TMEM98 (transmembrane protein 98)
- UNC5B (unc-5 netrin receptor B)
- UGT8 (UDP glycosyltransferase 8)
- QDPR (quinoid dihydropteridine reductase)
- MICALL1 (MICAL like 1)
- CRYAB (crystallin alpha B)
- TRH (thyrotropin releasing hormone)
- NDUFA1 (NADH:ubiquinone oxidoreductase subunit A1)
- CA2 (carbonic anhydrase 2)
- NDUFAF2 (NADH:ubiquinone oxidoreductase complex assembly factor 2)
- TMEM278 (transmembrane protein 278)
- PADI2 (peptidyl arginine deiminase 2)
- CTSZ (cathepsin Z)
- INSC (INSC spindle orientation adaptor protein)
- HEXA (hexosaminidase subunit alpha)
- ITM2A (integral membrane protein 2A)
- ENPP2 (ectonucleotide pyrophosphatase/phosphodiesterase 2)
- LITAF (lipopolysaccharide induced TNF factor)
- MAP10 (microtubule associated protein 10)
- OLIG1 (oligodendrocyte transcription factor 1)
- CSF1R (colony stimulating factor 1 receptor)
- GPR143 (G protein-coupled receptor 143)
- ITGB5 (integrin subunit beta 5)
- CD82 (CD82 molecule)
- AKR1E2 (aldo-keto reductase family 1 member E2)
- EMP2 (epithelial membrane protein 2)
- KHDRBS1 (KH RNA binding domain containing, signal transduction associated 1)
- ITGB4 (integrin subunit beta 4)
- TMEM119 (transmembrane protein 119)
- GATM (glycine amidinotransferase)
- SELPLG (selectin P ligand)
- SERF2 (small EDRK-rich factor 2)
- HSP90B1 (heat shock protein 90 beta family member 1)
- DAPK3 (death associated protein kinase 3)
- GJB1 (gap junction protein beta 1)
